Organism: Homo sapiens
Source: Enrichr library RNAseq Automatic GEO Signatures Human
Set type: genes differentially expressed between conditions of a GEO RNA-seq study

Up-regulated or higher (250):
AARS1, ABTB2, ADAMTS10, ADAMTS2, ADM2, AKAP5, ALDH18A1, ALDH1L2, ALDH3B1, ALDH5A1, ALDH6A1, AP000769.1, ARFGAP3, ARID5A, ARID5B, ASNS, ATF3, ATP10A, ATXN1, B4GALT1, BAMBI, BBOF1, BCL6, BET1L, BEX1,
BMF, BMP1, C1S, CBLB, CEMIP, CERCAM, CFAP263, CHAC1, CHSY3, COL11A1, COL12A1, COL1A1, COL1A2, COL5A1, COL5A2, COL8A2, COPA, COPB2, COPG1, COPZ2, CREB3L1, CRLF1, CSDC2, CSRP2, CTH,
CXXC5, CYP1B1, CYP51A1, DACT1, DAPK1, DCLK2, DDIT3, DDIT4, DHRS3, DIPK1A, DIRAS1, DIXDC1, DLX2, DLX5, DNAJB4, DOK1, DSE, DSP, DUSP2, EAPP, ECM2, EGR1, ENAH, EPHX1, FAM8A1,
FAT4, FGF2, FGFR2, FHL3, FNBP1L, FOS, FOSL2, FRMD6, FTL, FZD7, GABARAPL1, GALNT1, GARS1, GBP1, GCNT1, GLIPR2, GLS, GMPPA, GOLGA5, GOPC, GPT2, GREM2, GSE1, GSTA4, GXYLT2,
HAX1, HBP1, HDAC5, HEATR5A, HERPUD1, HMGCS1, ID2, IDH1, IER5L, IFITM3, IFT20, IL11RA, INHBA, IRF9, ITGA11, ITGA7, JUNB, KAZALD1, KCND1, KCTD11, KCTD15, KDELR3, KDM5B, KLF7, LACTB,
LAMB2, LBH, LDB2, LFNG, LIMA1, LIPA, LOXL4, LURAP1L, MAGED1, MAGED2, MAGED4, MAGED4B, MAP1A, MAP1LC3A, MAPK11, MATN2, ME1, MEST, MESTP1, MID1, MN1, MR1, MSC, MSMO1, MXI1,
MYO1E, NAP1L3, NCKAP5L, NDNF, NFKBIA, NGF, NIPSNAP1, NNMT, NREP, NRG1, NUPR1, OSTC, P2RX6, P4HA1, PALLD, PCK2, PDE4DIP, PDE5A, PDGFRB, PDXDC1, PER1, PGM1, PHLDB2, PITPNM3, PJA1,
PLXNB2, PNRC1, PPFIA4, PPM1H, PRDX5, PRKAB2, PSAT1, PTGIS, PTPN13, PXK, PYCR1, RAB1A, RCN1, RCN1P2, RHOB, RHOBTB1, RHOQ, RNF41, ROR1, RUSF1, SAMD11, SARS1, SCD, SCFD1, SCX,
SEC61G, SELENOM, SERPINH1, SH3BP4, SHISA4, SIDT2, SLC1A5, SLC2A12, SLC38A2, SLC41A2, SLC6A6, SLC6A9, SMAD3, SMO, SNAI2, SQLE, SRRM3, SSBP2, SSH3, STAC2, STAT2, SYN1, SYTL2, TBCK, TES,
TGFB2, TGFBI, TLE4, TMEM119, TMEM130, TMEM167B, TMEM45A, TP53, TPM1, TRAPPC6A, TRPA1, TSC22D3, UBA7, VASN, WARS1, WIPI1, XAF1, XBP1, YIF1A, YIPF2, ZFAND5, ZHX2, ZNF281, ZNF469, ZNF827

Down-regulated or lower (250):
AC008522.1, ACER3, ADGRG1, AKAP1, ARHGAP18, ASF1B, ATAD2, ATP13A2, AURKA, AURKB, B3GNT2, BCL2L1, BLM, BMAL2, BRI3BP, BTG3, BUB1, BUB1B, BUB3, C10orf55, C21orf58, C2CD2L, CACYBP, CCDC137, CCDC86,
CCNB1, CCND1, CCNE2, CCP110, CDC20, CDC25A, CDC25C, CDC42EP4, CDC45, CDCA4, CDCA5, CDK1, CDK17, CDT1, CENPO, CHAF1A, CHTF18, CIP2A, CIT, CITED4, CKAP2L, CLSPN, COL13A1, COL17A1, CRYBG1,
CRYL1, CSNK1E, CTSL, DCLRE1B, DDX11, DEPDC1B, DHX15, DNAJC9, DNMBP, DNMT1, DOCK4, DPP9, DUSP4, DVL1, E2F1, EFHD2, EFL1, EHBP1L1, ELK3, EPHB2, ERCC6L, ESM1, ESPL1, ETV4, EXO1,
FABP4, FABP5, FAM111B, FAM180A, FANCA, FANCD2, FANCI, FBXO5, FEN1, FIGNL1, FIRRM, FJX1, FOSL1, FOXM1, GEMIN4, GINS3, GINS4, GMNN, GPRIN1, GRB14, GTSE1, H2AX, HAUS1, HJURP, HMGA1P1,
IKBKB, INCENP, INPP5E, INSC, IRAK2, ITGA6, ITPR3, ITPRIPL2, KIAA1549L, KIF18B, KIF2C, KIF4A, KIFC1, KPNA2, LIG1, LMNB2, LRR1, LRRC45, LRRC8C, LYAR, MACIR, MAPKBP1, MARCHF3, MAVS, MCFD2,
MCM10, MCM2, MCM3, MCM4, MCM5, MCM7, MCMBP, MKI67, MLKL, MMD, MOB3A, MPP3, MSH6, MYO10, MYO19, MYO5A, NBPF9, NCAPD3, NCAPG, NCAPG2, NCAPH, NCEH1, NECTIN1, NEMP1, NET1,
NR1D1, NRG2, NRIP3, NRM, NRROS, NSD2, NSMCE4A, NT5E, NUP205, NUP50, NUP62, NUP85, ORAI1, ORC1, ORC6, PA2G4, PAK1, PAXIP1, PCLAF, PCNA, PDE8A, PKMYT1, PLAU, PLEK2, PLK1,
PLXNA2, PODXL, POLD1, POLD3, POP7, PPTC7, PRDM8, PREX1, PRLR, PRR11, PTPN22, PTTG1, RAD23A, RAD54L, RAP2B, RASA3, RCC1, REPS1, RFFL, RFWD3, RNF152, RNF19B, RNPS1, RRM2, RTTN,
SAPCD2, SIMC1, SIPA1L3, SKA3, SLC39A8, SMAGP, SMIM29, SMTN, SPAG5, SPC25, SPRED2, SPRED3, SPRY2, STARD8, STIL, STRIP2, STX1A, SYNE3, TACC3, TCF19, TFAP4, TFDP1, TFPI, THBD, TICRR,
TM4SF1, TMCC3, TMEM200A, TMEM51, TNFAIP3, TONSL, TOP1, TOR4A, TRERF1, TROAP, TTLL4, TUBG1, TWIST2, UBALD2, UBASH3B, UBE2E3, UBE2T, UHRF1, USP13, VANGL1, WDR76, WRAP53, ZMIZ2, ZNF142, ZWINT

Set: Fgf2 Core-Fucosylations N-Glycans Integrins GSE115240 1
Study: GSE115240
